# USP45

Organism: Homo sapiens
Source: CM4AI KOLF21J CRISPRi Gene Perturbation Atlas, Harmonizome

Up-regulated genes (233):
KCNA7, CHRND, TMEM89, MS4A15, ZNF699, OR10K1, GCM1, TMPRSS13, CNKSR3, TMEM235, EDAR, NPAS4, EIF4A3, ACADM, COMMD9, DPRX, ATP2B3, RAPSN, GPR85, GPAT2, SPACA4, LCN9, NOTO, TMEM132E, OR1R1,
C6orf118, APOOL, CLEC12A, LGALS2, H2AC16, GRM6, CST7, PKD2L1, SLC22A25, LRRC15, NEMP2, ZC3H11C, CCDC28B, CALHM3, RER1, HNF4A, ZFYVE1, VIT, ISLR2, CLIP3, TCHH, MEPE, PSKH2, REELD1, TEX13C,
ELAVL4, SLC32A1, HBG2, RNF113B, TTC16, CTSS, CSTA, PARP2, AKIP1, C20orf202, ZNF843, TMPRSS11F, SLC7A9, CXCR2, ASPSCR1, USP26, MAP3K7, CX3CL1, SPEF1, HK3, HGD, ATOH7, TRIM42, KLHL1, PCDHGB3,
SPMAP1, F5, ZNF98, CCL27, MYO1G, EXOC1L, ZAR1, AQP5, TXNL4A, CHST5, GATA3, CELA3B, ALDH1A3, RSPO3, PCARE, LYSMD3, LURAP1L, SSX5, CST1, OVOL1, FAM167B, DSC3, GPT2, MMRN1, FER1L6,
CHRNA6, ERAP1, TMEM271, SLU7, HCRTR1, PYGM, KIF12, PRM1, ZC3H11B, MROH2A, OPRL1, PTPN20, KLK11, LDLRAD1, MLN, NPAP1, WDHD1, RNF39, TAS1R1, MAGEA12, TTC9B, DLK2, PSCA, MORN5, BLOC1S2,
LY6H, SELPLG, TBC1D28, VTCN1, NRGN, SERPINB5, CYFIP2, CHRNG, TPPP3, C16orf78, PLEKHG1, TEX38, OR1C1, SRSF1, SOHLH2, RWDD4, MYEOV, ANKRD2, TBCC, C5orf52, MS4A4A, GNA15, MICAL2, SPINK4, CFAP97D1,
FNDC8, AIPL1, CIMIP2C, DRC1, CATIP, NPIPA3, DOK2, ERLN, CLDN4, AKR1B15, IRX1, PON1, CSNK2B, ZNF556, POF1B, OASL, PCDHB7, OR14A2, FAM237A, CIMIP4, SEL1L, KLHL6, TSPYL6, SKOR2, KLF2,
CDH17, GOLGA8N, XPNPEP1, GRP, ROPN1, CD1C, ZNF785, TAGLN, AVPR1A, PSAT1, EPS8L3, GOLGA6L4, FGF7, FRMPD4, OR10A4, SLC3A1, NKX6-2, KLHL21, GPBAR1, H2BC26, SOCS1, MIOX, ZC3H12D, RP1, IL40,
KRT16, HKDC1, PDE6A, TEDDM1, COMMD4, GK3, TLR9, ID4, CENPM, MRPS7, UGGT1, KCNMA1, FOSB, NANOS2, FOLR1, SCOC, PI16, TFPI2, OIT3, ZC3H12C, LONRF3, GNG8, SAA2, ROS1, RNF34,
MST1, TES, SLAMF1, MYL4, YWHAG, CDC50A, HERPUD1, PNMA6F
